Organism: Homo sapiens
Source: Enrichr library LINCS L1000 Chem Pert
Set type: genes differentially expressed after treatment with a drug or compound
Resource: https://clue.io/

Up-regulated or higher (159):
IFNAR1, CAND1, ATRX, ANKRD12, IRF1, APOOL, PAN2, IFNA2, STUB1, BEND5, CIB2, IREB2, ATG3, KCNF1, ARL2BP, CSE1L, PPP2R5E, BLVRB, GSK3A, POU3F3, ANXA2P2, CACNB1, CEP85, CCNH, SZRD1,
ATP6V0E1, TMEM258, NOSIP, CPNE3, GTPBP1, ELK1, CLN3, TMEM267, GNAT1, COPS7A, SMAD3, GOLGB1, ATP2A3, ADCY9, FAM135A, DICER1, ABHD2, GABBR2, ANXA2P1, SMARCA4, SLC35B1, EBP, ASMT, SBSPON, GFAP,
EPB41L2, CH25H, ELL, ACTL6B, ERBIN, ATP13A1, MCOLN1, ASMTL, NVL, CDC40, MNAT1, DMTN, ZNF821, DKK3, PPAN, FAM184A, DAO, NXT1, CENPQ, S100A13, DHRS12, FN1, MTF2, CEP135, CCL5,
NPAS2, HSPA8, CASP6, CD40, CD81, AGK, AFM, DCT, DDX52, ANXA11, PLA2G4A, PUM2, CAND2, DCUN1D4, DCAF6, CCR3, GUCY1B1, WIPF2, AQP1, GOSR1, NFX1, RBM6, ESR1, TIMCC, CGREF1,
XBP1, DRD1, EYA2, DNAJA2, ACTL8, GNAI3, ZNF287, BMP8A, PROS1, CD47, GRK5, ATXN7L1, BRAP, C6orf62, TSKU, ZNF274, HERPUD1, EHD3, MYDGF, SCYL3, CSNK1G1, AP2S1, HFE, MELK, EPHA7,
EHMT1, HTR5A, KIF5C, BUB1, BCL6, FAM234B, GAPDH, ADAM10, MRPS16, CLEC11A, DBH, ERGIC3, IGFBP1, BOP1, BBIP1, HNRNPM, BNC2, CASP1, CANT1, SYK, ZSWIM1, KNL1, ARID4B, HNRNPH2, NOX4,
CALU, GCAT, CRB1, FOSL1, SLC66A2, OTOF, ARNT2, CHCHD7, ARID1A

Down-regulated or lower (83):
AKAP13, ALDH9A1, ALDOA, ANGEL2, ANKRA2, ATP6V0A1, BEX4, BICD2, C1GALT1, CAD, CCDC30, CD27, CDH3, CLEC1B, CLOCK, COIL, COX7A2, COX7B, CTSS, CTSZ, CYLD, ECPAS, EFCAB11, EIF1AX, EPAS1,
FERMT2, FOXC2, FTSJ1, GMFB, GMPPA, GRM4, HINT1, HUS1, ID4, IMPG1, KAT8, KCND3, KEAP1, KIAA0319L, KIF3B, KNG1, LAMB4, LEPROTL1, MAB21L1, MEAK7, MPP3, MPZL1, MTMR1, MVB12B, MYCBP2,
NALF2, NRXN2, NTRK2, ODAD2, PHKA1, PLEKHH3, POLR1HASP, PPFIBP2, PSG3, PTCD1, PTPRO, RNF34, SLC19A4P, SLC25A16, SMYD3, SPICE1, TALDO1, TANC2, TBPL1, TCF21, TMEM109, ZNF839, ZNF84, ZNF93, ZNHIT1,
ZNRF4, ZP2, ZPBP, ZRSR2, ZSCAN12, ZSCAN16, ZYX, ZZEF1

Set: CPC015 NPC 24H-thiocolchicoside-10.0
